TAGLN3
Homo sapiens, CM4AI KOLF21J CRISPRi Gene Perturbation Atlas, Harmonizome

Up-regulated genes (295):
TMA7 GLRX C20orf144 ADGB DEFB109B PLK5 PECAM1 CDX1 NPY PTCD2 RELN KCNT1 RBBP8NL MAG PCDHGA4 IFI27L2 FAM163A GATA2 SLC6A12 NHLH2 GPR137C PADI1 RBM38 TSPAN19 P3H4
SCRG1 LGSN GABRR1 CHRNB2 SPATA31H1 PRH2 GOLGA8H PRSS50 HTR6 PCDHA2 ZDHHC11B C2CD4A TRPC6 SIGLEC7 TSSK6 TTLL2 ZPR1 PTGER2 WFDC1 ABRA MAP1LC3C KLF13 EBI3 COX7A1 LIN28B
TAS2R43 TRIM77 LILRB3 OPRD1 GRP FSTL3 UGT1A9 YY2 SHCBP1L SRI CRLF2 RBMX2 OR52P1 SLC4A1 H3-3B COL15A1 F2RL1 LACTB2 CHRND TREH KLK7 C12orf75 ERVW-1 RHEX GATA6
MMP12 UPK3BL2 YAE1 CD163L1 LST1 RAB40A SPDYE2B OR11G2 FGF21 FRMD7 WNT11 GUK1 BCL2L10 MGAM2 SBNO1 SH2D6 GARIN1A ROBO4 TMEM86A COXFA4L3 PLXNA3 C11orf96 NDFIP1 SMTNL1 ADGRE3
GATA1 NTN5 GPR101 MS4A6E MASP2 MYLK2 IRX4 ABTB1 BAALC CLIC1 PTK6 LBX2 SPDYE6 OR56A4 CRY2 SPACA5 CD7 ADAM7 HBZ TRPC7 SPINK1 POTEE FETUB MYCBP KCNQ1
LURAP1L PDE1B CIROZ PCDHGA9 PEX26 BDP1 RAMP3 CARD18 GAD2 KL RTRAF PCDHB4 PHACTR3 CEP57 SLC5A4 LOC124902436 SLC36A3 SLC46A2 COXFA4L2 METTL21A BLNK SUN3 FAM3D C19orf67 HBD
GSTT2 WNK3 C1orf232 NEK1 WRAP73 WDR93 ANKRD33 CER1 SLC10A5 STEAP3 NEUROG3 PDE6C DNAI2 KLHL35 RCSD1 S100A2 PABPC4L HAS2 KLHL21 CCER2 GGACT NUMB SLC25A34 LSM6 DCST2
PENK CYP26A1 GAMT FAU TTC7A GABRA4 HS3ST6 TDRD10 CFAP157 WNT3A ABCB1 TNXB TSNAXIP1 CSGALNACT1 C14orf119 NOL10 ASXL1 DPAGT1 MFSD6L SLC13A5 SLC37A2 ST8SIA6 ZDHHC20 OTOF SFT2D2
FGFBP1 GFI1 GPR37L1 DNAH10 ACE2 ZNF471 TMEM31 ATP4A SPZ1 IFNAR1 SLC28A2 CSRP3 SPMIP7 PLB1 CDK16 TMEM200B PABPC1 SPATC1 PARP6 OOSP1 ST6GALNAC2 CD160 SP6 GOLGA6A TRIM55
UCP2 SYT5 KCNF1 FGF9 MEIOSIN CYP27B1 ANGPT4 PIGH RNF39 EDA2R TPPP2 PALS1 NEK3 INSL6 USP53 GDPD3 CPLANE2 SPRR2F CBY3 PLXNA4 PTGER4 CNGB3 AKIRIN1 TMEM233 ERG28
BAHCC1 PRSS36 FOXP3 KCNJ9 ANKRD62 ALDH3B2 GPR75 MYBPC3 FOXI2 MARCHF10 SIGLEC1 OR2AG2 GYS2 ZNF705D UBE2L5 MYC SLC30A4 TGFBR3L ZAR1 WDR87 CHST5 LOC124901449 CBLIF MGST1 UPK3B
PPP1CC SLC22A31 TEX19 FAM216B CPED1 CIMIP3 RPS8 OR2D2 PAX6 KIF18A TRHDE ALX1 DMBX1 LPO C9orf85 SPTLC2 LRG1 DYDC1 DUSP5 NCBP1
